# BRD-A07875874_Cilnidipine_PC3_6.0_h_10.0_um

Organism: Homo sapiens
Source: Harmonizome dataset LINCS L1000 CMAP Signatures of Differentially Expressed Genes for Small Molecules
Set type: small molecule perturbation
Association: gene-small molecule associations by differential expression of gene following small molecule perturbation
Measurement: gene expression by L1000 assay

Increased expression (49):
TMSB15A, PLCB1, NFKBIB, CPD, EGR1, ITGA4, STC1, NEB, MMP2, SORBS2, SFRP1, FXYD6, HMGCS2, P2RX5, IGHM, FBXO21, VTCN1, PLPP1, INA, DACH1, DPYSL3, CHAC1, FBP1, APBB2, DEPTOR,
NR2F6, TCF21, FGFR3, LAMP5, ADGRL2, UBE2J1, ST18, CCNB2, LMO3, ANPEP, MEIS2, CADM1, NCAM1, 1060P11.3, SCGB1D2, IGLJ3, IFI44, IGFBP5, CLEC2B, TEK, RCBTB2, GULP1, PAFAH1B1, MS4A3

Decreased expression (63):
- ACAT2 (acetyl-CoA acetyltransferase 2)
- ACOT9 (acyl-CoA thioesterase 9)
- ADIRF (adipogenesis regulatory factor)
- ALDH1A3 (aldehyde dehydrogenase 1 family member A3)
- APOD (apolipoprotein D)
- ARMCX6 (armadillo repeat containing X-linked 6)
- BNIP3L (BCL2 interacting protein 3 like)
- CAP1 (cyclase associated actin cytoskeleton regulatory protein 1)
- CD24 (CD24 molecule)
- CD59 (CD59 molecule (CD59 blood group))
- CDK4 (cyclin dependent kinase 4)
- CDKN1B (cyclin dependent kinase inhibitor 1B)
- CTSH (cathepsin H)
- CXCL12 (C-X-C motif chemokine ligand 12)
- CXCL14 (C-X-C motif chemokine ligand 14)
- CYTL1 (cytokine like 1)
- DKK1 (dickkopf Wnt signaling pathway inhibitor 1)
- DNAJC12 (DnaJ heat shock protein family (Hsp40) member C12)
- ECM1 (extracellular matrix protein 1)
- EIF4EBP1 (eukaryotic translation initiation factor 4E binding protein 1)
- ETFB (electron transfer flavoprotein subunit beta)
- ETS2 (ETS proto-oncogene 2, transcription factor)
- FABP4 (fatty acid binding protein 4)
- FABP5 (fatty acid binding protein 5)
- FOLR1 (folate receptor alpha)
- FSCN1 (fascin actin-bundling protein 1)
- GAS1 (growth arrest specific 1)
- GGH (gamma-glutamyl hydrolase)
- HPRT1 (hypoxanthine phosphoribosyltransferase 1)
- KDELR3 (KDEL endoplasmic reticulum protein retention receptor 3)
- KIAA0485
- KIF14 (kinesin family member 14)
- KRT10 (keratin 10)
- KRT14 (keratin 14)
- KRT17 (keratin 17)
- KRT6B (keratin 6B)
- LAMC2 (laminin subunit gamma 2)
- LOXL1 (lysyl oxidase like 1)
- LPAR1 (lysophosphatidic acid receptor 1)
- MARCKS (myristoylated alanine rich protein kinase C substrate)
- MSN (moesin)
- NUP62 (nucleoporin 62)
- PKM (pyruvate kinase M1/2)
- PPA1 (inorganic pyrophosphatase 1)
- PPP2R5A (protein phosphatase 2 regulatory subunit B'alpha)
- PRMT1 (protein arginine methyltransferase 1)
- PRPS1 (phosphoribosyl pyrophosphate synthetase 1)
- PRPS2 (phosphoribosyl pyrophosphate synthetase 2)
- PSMG1 (proteasome assembly chaperone 1)
- RPS4Y1 (ribosomal protein S4 Y-linked 1)
- RPS6KA1 (ribosomal protein S6 kinase A1)
- S100A2 (S100 calcium binding protein A2)
- S100A7 (S100 calcium binding protein A7)
- SLC35F2 (solute carrier family 35 member F2)
- SLC5A3 (solute carrier family 5 member 3)
- SLIRP (SRA stem-loop interacting RNA binding protein)
- SPRR1A (small proline rich protein 1A)
- SPRR1B (small proline rich protein 1B)
- TCN1 (transcobalamin 1)
- TNC (tenascin C)
- TNFRSF10B (TNF receptor superfamily member 10b)
- TSPAN3 (tetraspanin 3)
- UGCG (UDP-glucose ceramide glucosyltransferase)
